Gene list: CPC019 HA1E 6H-BRD-K60070073-10.0
Species: Homo sapiens
Database: Enrichr library LINCS L1000 Chem Pert
Set type: genes differentially expressed after treatment with a drug or compound
Resource: https://clue.io/

Up-regulated or higher (86):
- AAGAB (alpha and gamma adaptin binding protein)
- ADAM10 (ADAM metallopeptidase domain 10)
- ADCY2 (adenylate cyclase 2)
- ADCYAP1 (adenylate cyclase activating polypeptide 1)
- ADH5 (alcohol dehydrogenase 5 (class III), chi polypeptide)
- AKAP8L (A-kinase anchoring protein 8 like)
- ALDOB (aldolase, fructose-bisphosphate B)
- ANKRD10 (ankyrin repeat domain 10)
- APOE (apolipoprotein E)
- ARG2 (arginase 2)
- ARHGAP35 (Rho GTPase activating protein 35)
- ASRGL1 (asparaginase and isoaspartyl peptidase 1)
- ATN1 (atrophin 1)
- ATP2B2 (ATPase plasma membrane Ca2+ transporting 2)
- ATP5PO (ATP synthase peripheral stalk subunit OSCP)
- ATP6V0C (ATPase H+ transporting V0 subunit c)
- BMP15 (bone morphogenetic protein 15)
- BSPRY (B-box and SPRY domain containing)
- C11ORF48
- C2CD5 (C2 calcium dependent domain containing 5)
- C5 (complement C5)
- CA6 (carbonic anhydrase 6)
- CALM1 (calmodulin 1)
- CASKIN2 (CASK interacting protein 2)
- CASP8 (caspase 8)
- CCL25 (C-C motif chemokine ligand 25)
- CCL5 (C-C motif chemokine ligand 5)
- CD40 (CD40 molecule)
- CDH3 (cadherin 3)
- CDHR1 (cadherin related family member 1)
- CEP97 (centrosomal protein 97)
- CFH (complement factor H)
- CIB2 (calcium and integrin binding family member 2)
- CLOCK (clock circadian regulator)
- COL1A1 (collagen type I alpha 1 chain)
- COPZ2 (coat protein complex I subunit zeta 2)
- CORO1A (coronin 1A)
- CPS1 (carbamoyl-phosphate synthase 1)
- CRLF2 (cytokine receptor like factor 2)
- CTBP2 (C-terminal binding protein 2)
- CTF1 (cardiotrophin 1)
- CXCL9 (C-X-C motif chemokine ligand 9)
- CYLD (CYLD lysine 63 deubiquitinase)
- DBP (D-box binding PAR bZIP transcription factor)
- DICER1 (dicer 1, ribonuclease III)
- DIMT1 (DIM1 rRNA methyltransferase and ribosome maturation factor)
- DR1 (down-regulator of transcription 1)
- DTNA (dystrobrevin alpha)
- EFCAB11 (EF-hand calcium binding domain 11)
- EHMT1 (euchromatic histone lysine methyltransferase 1)
- EPAS1 (endothelial PAS domain protein 1)
- ERLIN1 (ER lipid raft associated 1)
- EZH1 (enhancer of zeste 1 polycomb repressive complex 2 subunit)
- FOXC2 (forkhead box C2)
- FZD2 (frizzled class receptor 2)
- GAPDH (glyceraldehyde-3-phosphate dehydrogenase)
- GYS1 (glycogen synthase 1)
- HSD17B11 (hydroxysteroid 17-beta dehydrogenase 11)
- HSP90B1 (heat shock protein 90 beta family member 1)
- HSPH1 (heat shock protein family H (Hsp110) member 1)
- IGHM (immunoglobulin heavy constant mu)
- JUN (Jun proto-oncogene, AP-1 transcription factor subunit)
- KERA (keratocan)
- KIF5C (kinesin family member 5C)
- KRT12 (keratin 12)
- MELK (maternal embryonic leucine zipper kinase)
- MNAT1 (MNAT1 component of CDK activating kinase)
- MVB12B (multivesicular body subunit 12B)
- NMT1 (N-myristoyltransferase 1)
- NREP (neuronal regeneration related protein)
- OLFML2B (olfactomedin like 2B)
- PHGDH (phosphoglycerate dehydrogenase)
- PKP3 (plakophilin 3)
- PTK2B (protein tyrosine kinase 2 beta)
- RAB11FIP2 (RAB11 family interacting protein 2)
- RBM15B (RNA binding motif protein 15B)
- RFC2 (replication factor C subunit 2)
- SOX11 (SRY-box transcription factor 11)
- SYNGR3 (synaptogyrin 3)
- TRIM13 (tripartite motif containing 13)
- UBE2C (ubiquitin conjugating enzyme E2 C)
- URI1 (URI1 prefoldin like chaperone)
- UTP25 (UTP25 small subunit processome component)
- WASHC3 (WASH complex subunit 3)
- XRCC4 (X-ray repair cross complementing 4)
- ZNF586 (zinc finger protein 586)

Down-regulated or lower (59):
ACOX1, ADAM17, AICDA, APLNR, APOOL, ATP6V0A1, ATP8B2, ATXN2L, BHMT2, BLNK, BLOC1S1, CALM1, CD24, CLN8, COLGALT2, COPZ1, DCK, DHDDS, DNAH3, DNAJC9, DRD1, DYRK1B, EPHX2, EPS8L2, FDFT1,
FOXM1, FUBP1, GMDS, H2BC5, HESX1, HTR5A, ITCH, ITGB4, ITIH4, ITM2B, KCNJ5, KDSR, MFNG, NOTCH1, NPAS2, NRCAM, P2RY14, P4HA2, PIK3R3, PPP1R15A, PSMD9, RAC2, RASGRF1, RBCK1, TAF6,
TEAD3, TM4SF4, TMEM144, TP53BP1, ULK2, XBP1, YRDC, ZNF148, ZWILCH
